LJP006 HT29 24H-CGP-60474-1.11
Homo sapiens, Enrichr library LINCS L1000 Chem Pert

Set type: genes differentially expressed after treatment with a drug or compound
Resource: https://clue.io/

Up-regulated or higher (93):
CCN1, FGF9, DDX3Y, MAOA, TPGS2, FAM162A, ISG15, GSTM3, FOLR1, RBP1, ENO1, STC2, GUK1, H1-2, TMSB15A, DNAJC6, SEC61G, GADD45B, FOS, BHLHE40, CADM1, ANKRD36B, GAA, ALDH5A1, MT1F,
DSP, IDS, ENOSF1, ALDH6A1, TSPAN7, GPX3, MT1X, MIR22HG, GHR, GATD3, FGFR4, ENO2, ANXA5, THBS4, ADH1B, CKB, UQCR11, HOMER2, EPHX1, TTC3, HGF, DYNLT3, LEF1, ASAH1, MYO1B,
SNX10, BANK1, NQO2, VAMP7, FOSB, NR4A1, RPS4Y1, ABHD4, FABP4, SCP2, DLC1, PTGER3, LAMC1, PDK4, MYL6B, IFITM1, CD36, PFKL, DUSP1, STC1, MAST2, TIMP3, CTSL, BACE2, POLR2E,
CCN2, DCTD, ATP6V1D, ASPN, ME1, EGR1, KDM5D, MFAP2, SLC27A2, TUSC3, APLP2, SDC2, ID2, PLPBP, GPM6A, GSN, COL11A1, ATF3

Down-regulated or lower (80):
GUSBP11, C1S, IGHM, ACTA2, CA12, ALOX5AP, TMEM97, CDC42EP4, IGL, MARCKS, IGKC, UBE2C, NOP56, CDC20, MUC16, CEACAM5, CEACAM6, NPAS2, TRIM29, TMEM158, MMP7, SPINK1, HOXA10, IGHD, MREG,
VCAN, LCN2, IGKV1-5, CD38, MSL1, EIF1AX, PCNA, XIST, LTF, INAVA, TXLNA, LAMB3, UBE3C, CHEK2, CEACAM1, PUF60, CCNB2, SCAND1, NUP62, IFI16, ACTG2, EEF1D, TLE1, SYNCRIP, CLTC,
SLC16A3, AURKA, CCNA2, S100A9, CXCL12, RAE1, KRT15, XBP1, HSPA8, CTBP2, TM9SF3, S100P, TOMM70, GTPBP8, PIP4K2B, LMNB1, FERMT1, SDC1, JCHAIN, S100A8, PDE4B, KRT23, GALE, IGKV4-1, POU2AF1,
KRT17, GRWD1, ATP1B1, BUB3, CDC25B
